# BRD-K04853698_LDN-193189_HA1E_24_h_0.04_um

Organism: Homo sapiens
Source: Harmonizome dataset LINCS L1000 CMAP Signatures of Differentially Expressed Genes for Small Molecules
Set type: small molecule perturbation
Association: gene-small molecule associations by differential expression of gene following small molecule perturbation
Measurement: gene expression by L1000 assay

Increased expression (53):
- 1060P11.3
- ALDH3A2 (aldehyde dehydrogenase 3 family member A2)
- ANXA3 (annexin A3)
- ARHGAP29 (Rho GTPase activating protein 29)
- ASS1 (argininosuccinate synthase 1)
- CCL2 (C-C motif chemokine ligand 2)
- CD47 (CD47 molecule)
- CHI3L2 (chitinase 3 like 2)
- CLDN7 (claudin 7)
- CLU (clusterin)
- COBL (cordon-bleu WH2 repeat protein)
- CST3 (cystatin C)
- CXCL8 (C-X-C motif chemokine ligand 8)
- ELF1 (E74 like ETS transcription factor 1)
- ERAP2 (endoplasmic reticulum aminopeptidase 2)
- FKBP5 (FKBP prolyl isomerase 5)
- GBP1 (guanylate binding protein 1)
- GSTZ1 (glutathione S-transferase zeta 1)
- HSPH1 (heat shock protein family H (Hsp110) member 1)
- ICAM1 (intercellular adhesion molecule 1)
- IKZF1 (IKAROS family zinc finger 1)
- KCNMA1 (potassium calcium-activated channel subfamily M alpha 1)
- KRT19 (keratin 19)
- KRT5 (keratin 5)
- KRT7 (keratin 7)
- L1CAM (L1 cell adhesion molecule)
- LAMB3 (laminin subunit beta 3)
- LMO3 (LIM domain only 3)
- MAOB (monoamine oxidase B)
- MAX (MYC associated transcriptional regulator X)
- MTUS1 (microtubule associated scaffold protein 1)
- NIBAN1 (niban apoptosis regulator 1)
- OLFM4 (olfactomedin 4)
- PCP4 (Purkinje cell protein 4)
- PDLIM4 (PDZ and LIM domain 4)
- PLAAT3 (phospholipase A and acyltransferase 3)
- PLAAT4 (phospholipase A and acyltransferase 4)
- PSMB8 (proteasome 20S subunit beta 8)
- PSMB9 (proteasome 20S subunit beta 9)
- PTX3 (pentraxin 3)
- S100A2 (S100 calcium binding protein A2)
- SERPINA1 (serpin family A member 1)
- SERPINA5 (serpin family A member 5)
- SFN (stratifin)
- SLPI (secretory leukocyte peptidase inhibitor)
- SOX9 (SRY-box transcription factor 9)
- SULT1A1 (sulfotransferase family 1A member 1)
- SYNE2 (spectrin repeat containing nuclear envelope protein 2)
- TACSTD2 (tumor associated calcium signal transducer 2)
- TM4SF1 (transmembrane 4 L six family member 1)
- TNFSF10 (TNF superfamily member 10)
- WFDC2 (WAP four-disulfide core domain 2)
- ZBTB16 (zinc finger and BTB domain containing 16)

Decreased expression (39):
MFSD12, NR4A3, HEY1, ADGRG1, EEF1A2, SEMA3C, ACSM3, IGFBP3, LXN, NR4A2, ID1, CA2, NPTX2, GPM6B, ID3, MFAP3L, DAPK1, LRRC17, HBEGF, IVNS1ABP, HLA-DQA1, CXCL14, HMG20B, TSPAN13, NR4A1,
NEB, THBS1, SULF1, IGF1R, VEGFA, CYTIP, EPHA3, RDX, NRIP1, VCAN, GDF15, ACP5, IGKV4-1, MAP7
